VSIG4
Homo sapiens, Harmonizome dataset LINCS L1000 CMAP CRISPR Knockout Consensus Signatures

V-set and immunoglobulin domain containing 4. This gene encodes a v-set and immunoglobulin-domain containing protein that is structurally related to the B7 family of immune regulatory proteins. The encoded protein may be a negative regulator of T-cell responses. This protein is also a receptor for the complement component 3 fragments C3b and iC3b. Alternate splicing results in multiple transcript variants. [provided by RefSeq, May 2010] (NCBI Entrez Gene Database, 11326)

Link: https://ncbi.nlm.nih.gov/gene/11326
Set type: gene perturbation
Association: gene-gene associations by differential expression of gene A following perturbation of gene B
Measurement: gene expression by L1000 assay

Increased expression (250):
GAPDH, EIF1AY, DNMT3A, RPS4Y1, EMX2, FABP7, LMO2, ARID4A, GATM, TFPI, KDM5D, DOK5, TNNT1, ZIC1, AGT, LTA4H, HOPX, IFITM3, TMT1A, FABP5, CDH2, PROM1, S100A9, SELENOT, ATP1A2,
PDZK1, FHL1, SLN, LY86, GSTO1, MECOM, HBB, ACYP2, TSPAN7, CD59, SELENOP, PTK2, BTK, LTF, DDX3Y, CD200, GCA, EMP2, S100A8, IL17RB, SLC47A1, APOA1, BBOX1, PFDN5, SLC15A2,
CD52, AQP4, RPS5, SCRG1, CDC42, TSPAN13, UGT2B28, RPA3, ACTA1, MLF1, POLE2, GNAS, CYB5A, PITX3, GPX7, COMMD10, PEX2, TMEM231, MREG, TNNC1, CSPG5, COMMD8, TPM4, SUMO3, BEX4,
PLSCR1, KHDRBS3, MSX1, MAP2K5, SPARCL1, MSMO1, AK4, BAALC, RPL35, CST3, TIMM8B, KRT13, WFDC2, MYOT, THYN1, FABP4, UGCG, IFITM1, IFITM2, HSBP1, CFI, ANXA3, RPS14P3, GAP43, PIN1,
F2RL1, PLGRKT, IDI1, PSMA6, DNAJB9, RPL29, SH3BGR, MYL6B, CHMP2B, TMEM126B, ATP5F1C, BTF3P11, PLPBP, TMEM50B, HSDL2, SNCA, MRPL39, ARL3, SNRPB, GRIA2, ARPC5, TP53I3, CSTA, EDN3, DUSP11,
ESR1, MGP, CCNG1, PDLIM1, CHEK2, DYRK4, LCP1, DMAC2L, HMGN1, RSL24D1, IDH2, S100A2, ITM2C, CMTM6, CRYAB, COA1, RPL14, SATB2, CSRP3, BTG3, ADK, CXCL8, ARMCX2, PSMB3, ARMCX1,
CYB5R4, HS3ST1, PRKD3, NPC2, ALDH1A2, MYBPC1, PMP2, NDUFB5, GPC3, TTN, TMEM47, YPEL5, SHQ1, SF3B5, MRPS16, ICAM3, TIMP4, ZBED8, FXYD6, DCK, BDH2, ST3GAL6, NSG1, OLFM1, ELOVL2,
CD34, ACKR3, COX6B1, NPY1R, AKAP7, MOCS2, ACTN2, BEX1, COX6A2, TTC1, SMAGP, RPL35A, HAUS4, SOX17, HDDC2, RARRES1, MCUB, RPL15, NME5, MYL1, RPL10A, GOLT1B, SPINK4, SALL2, CDKN2C,
ASNSD1, S100A14, MGMT, MYRIP, HP, IL33, IFT46, POSTN, IQGAP2, MYL2, ZDHHC6, PRKCQ, TMEM243, TAF7, PTTG1, CEACAM8, MYOZ2, CDKN3, ANG, MAGEH1, TPRKB, TDP1, CPVL, HPGDS, MAL,
TCEAL1, TSPAN6, NDRG2, NSL1, BCHE, DHRS3, ME2, SMPX, NXT2, CAMP, NDUFA9, FZD3, SERP1, BAMBI, IFT52, ZNF22, RNASE1, SKP1, C19orf53, ITGB3BP, HPF1, FGGY, ANO10, KCNJ15, ADH5

Decreased expression (250):
TM9SF3 XIC PBX3 NVL DEGS1 SMC1A IL7R CHP1 LGALS3BP GLOD4 EIF5A SEMA3C STAB1 LSM5 TARP ACSL1 NBPF10 BRD4 GOLGA8A PLEKHM1 IKZF1 BIK JCHAIN CTSA JMJD6
NID1 SPOCK1 NID2 CRISPLD2 IRS2 FYB1 PLXND1 PLAAT3 TOX3 TGOLN2 SNX7 JAG1 SPON2 CXCL9 PEG10 C1QB PLXNB2 TYMP HLA-DQA1 ZZEF1 AKR7A3 ANKRD11 PLXNC1 HOXB6 KLHL21
TPD52 ATP2A3 SERINC5 A2M PACSIN2 PLXNA1 IGF2R BBX DNAJA3 SCUBE2 MMP2 EIF5B MXRA7 ABCC3 LAMP1 SLC7A5 PCDH9 MAZ DDX3X MICAL2 ACADVL SRD5A1 BRD2 ARNT2 CXCL13
RUNX3 ITPR3 TATDN2 AGRN SHB DOCK10 TAX1BP3 DLG5 SP2 MAN1C1 MARCKS SPATA20 HSPA6 COL15A1 IL2RG LRRC15 BAZ2A CD4 DMXL2 ENAH IL2RB C1QA MEIS2 CTBP2 PRKCA
CHAC1 TMEM259 CXCL10 SLC36A1 CASP2 TRIB3 SPINT1 SNX11 ADAM9 ABCA2 NLRP2 STIP1 NELL2 AP3D1 NIBAN1 AEBP1 TARS1 COL16A1 ABCC1 BSG MCOLN1 ADM IGF2BP3 NKX3-1 STEAP3
SIDT2 MYH9 SIRT3 BAHCC1 PKD1P1 LPIN2 OSBPL10 ITGB1 TGFB1 KLF5 FBXW12 CCR7 PLEKHA5 NADK CDIPT HELLS PLOD1 PGGHG NUMA1 PTCH1 LUM EPB41L3 QSOX1 PLPP2 HSPA9
COL6A2 LONP1 DOCK9 WFDC1 SERTAD2 OGT NEAT1 MYRF PIP FBLN1 CDK5RAP3 SLC35D1 GALNT7 SLC6A8 BCOR GREM1 ARHGEF7 NPC1 RXRA CHN1 CLGN EIF3B AKAP12 TTC39A WIPI2
MBL2 ESYT1 JAM3 FAM13A PAEP MNT PIEZO1 EIF1AX EXOC7 KIAA0930 DYNC1LI2 CBX1 FHOD3 GARS1 SNTB2 CAVIN1 SCARB2 HOXC6 TMPRSS2 SLAMF7 TES RRAGC TOB1 SPAG9 DGS2
IQCE HSPA1A ZC3H12A SRSF11 RCBTB2 ACTR1A NCOA2 PRKAR1A ABCC10 DUSP7 TFAP2C TENT4A SLC16A6 TWIST1 ZMIZ1 RAB40B GLG1 ATXN7 ZNF217 BIRC3 BHLHE41 RHOBTB3 CD163 INHBB BGN
HIP1R RHOF GPRC5A KLF13 ATG2A CSF1R PLAAT4 CAMK2N1 CHST1 AZGP1 PHLDA2 ACTN4 PDZK1IP1 BRD1 C1R IFRD1 RREB1 AFF1 S100A11 CCNB1 ST3GAL5 ELF4 HIC2 PSMD2 ISLR
